Gene list: LJP006 BT20 3H-GDC-0941-10
Species: Homo sapiens
Database: Enrichr library LINCS L1000 Chem Pert
Set type: genes differentially expressed after treatment with a drug or compound
Resource: https://clue.io/

Up-regulated or higher (25):
ACKR3, AQP9, CDKN1B, CEBPD, DDX3Y, ENC1, ENPP2, FGFR3, GABARAPL1, GLUL, IGFBP3, KDM3A, LITAF, LTBP1, MT1E, MYBPC1, NEFH, PLBD1, POSTN, PSD3, RPS4Y1, SOX4, SPARCL1, USP7, VAV3

Down-regulated or lower (36):
FOSL1, IER3, DBN1, JMJD6, ATF3, CDC25A, MALL, CD24, ITGA6, CXCL8, ZFP36, CDKN1A, KLK11, FGFBP1, ID1, DNAJB1, FABP5, JAG1, DUSP4, NR4A2, OLFM4, ASPH, LCN2, HES1, HBEGF,
KLK10, CHD7, DKK1, HSPA1A, TGFA, GATA2, CRISP3, TRIB3, CRABP2, SLC20A1, RFC2
